Organism: Homo sapiens
Source: Harmonizome dataset CM4AI KOLF21J CRISPRi Gene Perturbation Atlas
Set type: gene perturbation
Association: gene-gene perturbation associations by differential expression of gene A following perturbation of gene B
Measurement: gene expression by RNA-seq

Increased expression (263):
IRF4, ELF4, COL20A1, FAM180B, MS4A4E, CD200R1L, SPINK6, CX3CL1, OR2A42, PON1, SLC35G5, MILR1, PKP1, FOLR1, SBK3, MS4A6E, LTBP2, KLHL31, PCDHA5, LCMT2, GABRB2, DDX43, DPF3, CYP26C1, FAM153A,
FAM3D, RAET1E, SLC22A16, DDN, MRPL53, CA9, SFTPD, PTGER4, CACNG1, GPHB5, GPR183, F2, CX3CR1, C8orf74, DLL4, SPINK14, BMP3, TRPV5, CXCL2, FAM221B, ADTRP, CXorf65, GJB5, FFAR4, KCNJ2,
CD300A, OLIG2, XCL1, OLFM4, GABRA4, SLC9C2, SLC5A10, LGALS4, CIMIP2B, MINAR2, VEGFD, TENT5C, NFIX, ELFN2, TMOD4, TRPC7, PLCZ1, NOMO2, LMNTD1, ABCC12, SMPX, WDR97, TERB1, TMEM225B, SPMIP1,
DRC5, CIMIP1, LINC02268, IRF2-DT, SAXO4, CIMAP1B, TMA7B, SMIM45, CTXND1, C20orf204, SMIM31, PIRT, MYEOV, PLEKHD1, C1QTNF1, C1QTNF8, TBX3, SCIMP, GOLGA6L24, OR2A12, SCN10A, IL31RA, CLIP4, MAL, AKR1D1,
C6orf118, SLC12A3, PIWIL1, WNT16, ZNF441, REP15, TBX10, ZNF705A, MLANA, MROH5, WDR93, DDTL, C3, C7orf57, PLB1, ZBTB16, ISL1, HUS1B, GABRR3, CGB2, MUC17, BCO1, VWA7, IL1A, TEKT5,
NRIP2, KLK15, KLK7, SLC6A17, OAZ3, LCN2, ERMN, SLC25A52, PCDHGB5, OXGR1, EDN1, NXNL1, EXTL1, GP2, RAD51AP2, KCNS1, C11orf96, UTS2B, CTXN2, PPP1R27, UNC5A, SFTA2, ODC1, TTC22, ADRA2A,
GOLGA8K, GOLGA8N, RIIAD1, LY6G6C, ART4, ARHGAP40, OTP, KCNA3, AMH, AGAP2, TSPYL6, FERMT3, PRH2, INSM1, PRTN3, IDI2, ALDH3A1, CITED1, SERPINB8, ITGA8, PLA2G4D, NPR3, PCDHGA12, ARGFX, CAMK1G,
ALDH8A1, GAD1, APOL6, GPAT2, CYP2C19, TEX38, ST8SIA4, PADI4, FXYD3, CD19, CFAP53, FOXG1, RAB7B, LKAAEAR1, OPN1LW, TAS2R42, HES2, PRSS55, ACKR2, NUTM2F, POU3F2, ITPKA, SPX, AMER3, SCGB1A1,
ECM1, HSPB9, CHP2, IGFBP5, PELI3, TMEM221, MYH11, KCNJ11, IGSF10, DORIP1, ERGIC3, LGI2, TFAP2C, IKZF2, C8orf33, MRS2, PDK3, ILRUN, BGN, BIN3, ATP1B3, NPHP4, EARS2, LRRC43, NRIP3,
LRRTM2, NSD2, LAMTOR3, SNAI3, DCAF16, TRAPPC2L, CCDC86, METTL5, RAPSN, HFE, CD79B, EBF1, TGFB2, PCDHB3, ZNRF1, SEH1L, SLC7A1, POLD2, TMEM248, FKBP14, RDH13, PRSS8, SLC26A6, PGAP6, LPIN2,
EDA, PGD, IGFBPL1, AFP, CCT4, DHRS13, PIGL, TMEM138, TRAPPC3, DIO2, RPS6KL1, MRPL11, GAP43

Decreased expression (128):
CRIP1, PRDM6, IL4I1, TGM2, NGEF, SLC39A4, CYP3A7, FAM178B, LRRC55, BCAN, GNA13, IQCC, KIF19, ATP2B2, GCKR, ADAT3, SCRT2, LGALS9, ATG4A, ADGB, KANSL1, KLRF1, ACRBP, HRG, SEMA3G,
SLC14A2, PIK3IP1, NHLH2, IARS1, PLCL1, PVRIG, GTF2IRD2B, SLIRP, GLIPR1, SERPINB4, RSPH9, DRC3, ETV3L, TMEM278, ZNF835, VPS35L, MISP3, BABAM2, TSLP, ADAM8, ENTPD2, GOLGA6L4, F2RL2, ZKSCAN4, SPESP1,
GPC5, GPR75-ASB3, GTF2IRD1, C17orf100, LTBR, ZNF112, DDX19A, ZNF442, ARL17B, OTUD5, SCUBE2, ZSCAN31, GSTM2, PARP16, PWP2, INPP5F, TNFSF12, UBXN2A, JHY, BABAM1, ZNF888, PAK4, CBX5, SMIM18, TRIM56,
ATG10, LRFN3, BPGM, OGG1, SLC48A1, STX7, ZNG1A, GMDS, RBM3, HMGXB3, PLAC8L1, LPIN3, ARHGAP42, DCTN1, SNTG1, PTPRR, SLC60A1, METTL2A, SMIM10L1, SELENON, MRPL39, ABCC1, THAP10, NOTCH2NLC, SMARCE1,
PTGR3, GRM4, SRC, NOP58, RPE, PA2G4, ZBTB7B, NHS, NRDC, RUBCN, CTTNBP2NL, PIR, SHANK2, GPRC5B, POLN, DOK3, RTN4, PPTC7, TMEM126A, PHKA2, ZFYVE1, TCFL5, SPOUT1, NSL1, SAMD13,
COLEC12, HLCS, KLC2

Gene list: ING1
inhibitor of growth family, member 1. This gene encodes a tumor suppressor protein that can induce cell growth arrest and apoptosis. The encoded protein is a nuclear protein that physically interacts with the tumor suppressor protein TP53 and is a component of the p53 signaling pathway. Reduced expression and rearrangement of this gene have been detected in various cancers. Multiple alternatively spliced transcript variants encoding distinct isoforms have been reported. [provided by RefSeq, Jul 2008] (NCBI Entrez Gene Database, 3621)
